# MCF7 KW-2449 10NM 24H

Organism: Homo sapiens
Source: Enrichr library Sciplex Drug Perturbation Signatures 2025
Set type: genes differentially expressed after treatment with a drug or compound
Resource: https://jaspar.elixir.no/

Up-regulated or higher (497):
NPRL3, OSGIN2, EVL, ANKS1B, PALLD, ABAT, HELZ, TTLL10, GNB1, GPR137C, MYH9, CAND1, POMT1, DMWD, WWP1, SF3B1, CLIC4, THRB, RPL3, PJA2, CREBBP, POLR3E, AVL9, PRKCZ, PAN3,
PKN2, MACROD2, SCAMP1, KDM6A, ELP2, ZNF280D, TPM1, PARN, GPRC5A, PPCDC, COPG2, MIGA1, ECE1, WIPI1, MRTFB, EIF3H, PACS1, TLK1, LRBA, LRP1B, HPRT1, RAVER1, PHYKPL, LMAN2, UTRN,
LRCH1, LGALS3BP, DLG1, ESR1, RCAN2, SSBP4, TIAM1, CTNNA1, ANKRD28, LDLR, ATRX, MRS2, OLA1, P4HB, OCIAD1, ERC1, BDH1, GPAA1, EFHD1, SSH2, SACK1B, MALRD1, STAU2, ZNF407, EIF4G3,
CDC42SE2, SCUBE2, PEDS1, BASP1, SCAF8, HIBCH, CERS4, LLGL2, TMPRSS4, P4HA1, ATP2B4, ARID2, HLA-E, PTPRG, SOS2, GPHN, PLXDC2, ZNF212, ARHGAP24, ACYP2, GPR137, DCBLD2, PTPRK, ITPK1, DSTYK,
MAST2, EMP2, XPO4, DTNB, CLTB, FIGN, TFRC, TNK2, BMPR2, UBE2R2, FUT8, GALNS, TRA2A, SRGAP1, CTCF, CORO1C, MYOF, WDR37, USP12, ELF2, ACBD6, OSBPL2, SAP130, B4GALT1, RNASE12,
MLLT10, SP3, KIF2A, ABLIM2, TSPAN15, MAP2K5, NR4A1, PDZRN3, URGCP, GFRA1, FOS, DOCK8, PSPC1, APOLD1, SPINT1, SMIM14, SFTPA2, LMNA, GATA3, CEMIP2, SPOPL, CAMKK2, PTPN14, SEC24A, PPM1D,
CTSD, ENOSF1, THBS1, DMD, NRG3, IMPDH1, TESK2, ERV3-1, MECP2, LRRC28, FLNB, COG5, TBL1X, CNKSR3, SCAMP3, GRHL2, STC2, SNX14, JAK2, CCZ1B, SNRNP70, TMEM150C, COBL, WDR59, SPTSSB,
DCDC2, PSMB6, GATAD2A, SLC38A2, CFAP161, NCOR2, FBXO28, ATP1A4, LDHD, TPM4, IP6K1, RTN2, FAF2, ZFP14, GAB2, SSR1, NBEAL1, CNOT4, BARD1, TAF2, ELP4, CD9, HACD2, HDGF, YWHAZ,
SDK2, PBRM1, GSK3B, DAG1, MNAT1, RARA, GREB1, PLA2G12A, WIPF1, RPSA, ATG9A, DOCK5, CAPZA1, GPC6, SNX6, ANKRD44, ZNF398, IP6K2, GALNTL6, ATXN7, XIAP, QPCTL, SETX, DDI2, SLC38A1,
PHC3, MAPKAPK2, EP300, RPS4X, MAP4K3, ACSL3, NRDC, HM13, SMG1, ANK3, SEMA3C, UFL1, POLR2A, SLC9A1, SLC25A25, PRKRIP1, MED12, EZR, ICE2, FTH1, PHACTR2, ELOVL6, ETF1, BSG, GALC,
CUX1, VPS29, NECAB1, CPEB4, UBE2H, RALGAPA1, PIP5K1A, EPS15L1, ZNF609, COG4, CLCN6, PHF21A, RUNX1, HIVEP3, FREM2, NRP1, RBBP5, CDV3, ATF7IP2, PCMT1, RNF213, TRIM37, GNAS, DHTKD1, CMIP,
MPP7, PREX1, HIF1A, MIDEAS, VAPA, LAMA5, DMXL1, B3GALNT2, THSD4, NDUFB10, SCAI, GINM1, FLOT2, ARF4, PHIP, STARD13, ENPEP, RAB10, EHBP1, TMEM94, WWC3, DAPK3, CRACD, CAMKMT, NUP214,
RAB35, MSH3, SMARCB1, MSI2, MYO9A, PTPN21, RAPH1, TUBD1, RPN1, MAPK8, TBC1D32, KRT18, RBM6, DNAAF9, LASP1, NF1, NFKB1, QRICH1, RAP1B, BTAF1, TSC22D2, AHI1, MKKS, GTF2A1, SQLE,
MYADM, AREG, RNF115, MCC, RAB31, CHST11, PER2, KRCC1, CAMK1D, NFIB, SFXN2, NDUFAF6, RHPN2, HACD3, UBE4B, CSRP1, TBC1D5, COP1, BCAS3, MRPS21, GOLGB1, DOCK1, ABHD17C, DSCAM, NELFCD,
SREBF2, TRPC4AP, LY6E, HERC4, PPFIBP1, H2AZ2, SEZ6L2, VPS41, MAP3K3, ACAP2, LMX1B, TFF1, APRT, RERE, RORA, SLC39A1, AUTS2, VMP1, PLIN3, ZDHHC9, RUSC2, TMEM64, ARL6IP1, PKP4, PXDN,
EEF2K, SEC24D, PDE8A, SCARB1, RDH11, MPP2, ANXA6, NCOA3, KMT2E, GTPBP10, RBMX, MAPK8IP3, KRT8, SLC38A9, JADE3, CSTB, CASZ1, SARAF, IER2, ACSS3, UGDH, TSPAN12, WBP2, TIGAR, PPP2R2D,
RBM47, DENND4A, MYO5C, NSD2, WDR26, CCDC170, ARIH1, RTF1, UST, CELSR2, RGS17, LDAH, CERS6, LRSAM1, MVD, LARGE1, MON2, NBEA, DPM2, SLC24A3, TMEM164, MAST4, UBE2E1, SNX29, IQGAP1,
NHSL1, TFF3, PI4KA, ELL, AMFR, SMG6, CLN6, CCNI, USP34, VPS13A, ATG2B, JAK1, EEF1AKMT1, HIP1, AAAS, SULF2, FBXO42, PHACTR4, FGFR1OP2, MORF4L2, GNAI2, KIAA0513, CALCR, H2AC6, RPS2,
PARD3B, ODF2, CHD9, PITPNA, SLF2, NBPF15, YY1AP1, SLC30A5, FOXO3, H3C4, STX12, HMOX2, PDS5B, PPP1R13B, COL12A1, RNF139, AGR2, CHST15, RAD51C, LNPK, GTF3A, RNASET2, MGAT4A, ANAPC1, REL,
VCL, NEDD9, SELENOI, CTBP2, IMMP2L, ARHGAP1, PDE4C, PERP, LURAP1L, NCAM2, TCF7L2, MORF4L1, FDPS, ATG5, NAA50, RPL11, ERRFI1, TMBIM6, DRAM1, G2E3, LRPPRC, PMEPA1

Down-regulated or lower (499):
ABCA5, ABL1, ACTG1, ADAMTS19, ADAR, ADNP, AFF4, AGAP1, AGO2, AGPAT2, AHNAK, AKAP1, AKAP9, ANAPC5, ANKRD11, ANKS1A, ANO10, AP1G1, APBB2, APEX1, APPBP2, ARID4B, ARL15, ARNT2, ARPC2,
ASAP1, ASCC3, ASH1L, ATG7, ATMIN, ATP2A2, ATP2B1, ATP9A, ATRNL1, ATXN1, AURKA, BAZ1A, BAZ1B, BBLN, BCAS1, BCAS4, BIRC6, BMP7, BOD1L1, BPTF, BRCC3, BRD10, BTBD7, CACNG4, CALM1,
CALR, CBL, CC2D1A, CCDC47, CCDC88C, CCND1, CCT3, CD24, CDK5RAP2, CDKAL1, CDPF1, CELSR1, CEP152, CERS2, CFDP1, CHCHD2, CHD4, CHD6, CKAP2, CLPTM1, CLTC, CNOT10, CNOT6L, COL4A5, COPE,
COX4I1, COX6A1, COX6C, CPSF2, CPSF7, CRIP2, CSDE1, CSE1L, CST3, CTNND2, CXXC5, CYBA, CYP1B1, DBNL, DCAF7, DCLK1, DCTN5, DDX17, DDX27, DDX3X, DDX46, DDX5, DDX56, DDX6, DENR,
DGKH, DHX9, DIAPH3, DIDO1, DIP2B, DKC1, DNAJC5, DNMBP, DOCK4, DSPP, DTNA, DYNC1H1, DYNLL1, DYNLL2, EEF1A2, EEF1D, EEIG1, EIF2AK2, EIF3A, EIF3I, EIF3J, EIF4G1, EIF5, EIF5AL1, EIF5B,
ELOF1, EMCN, ENO1, EPB41L2, EPB41L5, EPHA6, EPHA7, EPS15, ERBB4, ERBIN, ESRP1, EVI5, EXOC1, FAM120A, FAM20B, FARSA, FAU, FBXO21, FGD4, FGF12, FGF13, FKBP3, FMN1, FNBP4, FOXA1,
GALNT10, GAN, GAPDH, GAPVD1, GART, GAS2L3, GATAD2B, GFOD1, GFPT1, GGA2, GID8, GLYR1, GMDS, GNA13, GNA14, GNAQ, GOLGA4, GOLPH3, GPATCH8, GPD1L, GRB2, GSTO2, GTF3C4, H3-3B, HADHA,
HDAC4, HDGFL3, HDLBP, HECTD4, HIPK2, HMGB1, HNRNPA1, HNRNPA2B1, HNRNPAB, HNRNPK, HNRNPR, HSP90AA1, HSP90B1, HSPB1, HUWE1, IFI27, IFI6, IGF1R, IGFBP5, IL17RA, ILF3, INF2, INPP4B, INTS8, IPO4,
ISG15, ITCH, ITGB6, ITPR2, IVD, JARID2, JPT1, JUN, KDM2A, KIAA1671, KLF3, KLHDC4, KMT2A, KMT2D, KPNA2, KPNA6, KRT19, KYNU, LAPTM4B, LDHA, LDLRAD4, LSG1, MACROD1, MAGED2, MAP3K20,
MAP4, MAP4K4, MAP4K5, MAPKAP1, MARCHF5, MARK4, MCCC2, MDGA2, MDM2, MDM4, MED13, MED13L, MED29, MGP, MKI67, MREG, MROH1, MRPL13, MRPL20, MRTFA, MTCL2, MTMR3, MYCBP2, MYH14, MYO1B,
MYO6, N4BP2L2, NACC1, NBPF10, NCOA1, NDUFA13, NEBL, NEDD8, NEMF, NHERF1, NIPBL, NIPSNAP1, NLN, NOTCH3, NPAS3, NPEPPS, NPNT, NQO1, NR2F2, NRCAM, NRIP1, NT5C2, NUCKS1, NUP160, NVL,
OGA, OGDH, PA2G4, PACS2, PANK3, PAPOLA, PCDH7, PCED1B, PCLO, PCNX2, PDCD6IP, PDK3, PDS5A, PFDN4, PFKL, PHB2, PICALM, PITPNB, PITPNC1, PKM, PLCB1, PLEKHA5, PLK2, PLXNB2, POTEF,
PPA2, PPDPF, PPM1B, PPM1G, PPP1R10, PPP4R3A, PPP6R3, PRC1, PRKCA, PRKDC, PRPF40A, PRR11, PRR14L, PRRC2B, PRRC2C, PSMA7, PTBP1, PTEN, PTK2, PUS7, RAB11FIP1, RAB11FIP3, RAB30, RAB3GAP2, RAB5A,
RAB6A, RAD51B, RALY, RASA2, RASSF8, RBBP6, RBL1, RBM12B, RBM15, RBM33, RBPMS, RCL1, REPS1, RERG, REST, RFX3, RHOC, RMND5A, RNF103-CHMP3, RNF121, RNF223, RNGTT, ROCK2, RPL18, RPL18A,
RPL23A, RPL29, RPL32, RPL35A, RPL36, RPL37A, RPL7A, RPL8, RPN2, RPS10, RPS14, RPS15, RPS19, RPS20, RPS21, RPS25, RPS27A, RPS29, RPS3, RPS6, RPS6KB1, RPS7, RPS8, RSF1, RSRC2,
RTN4RL1, RUNDC1, S100A11, SAPCD2, SBNO1, SCAF11, SCAMP2, SCARB2, SCRN1, SDK1, SEC61A1, SEPTIN6, SERP1, SET, SETD2, SFPQ, SGCG, SHISA5, SIKE1, SIPA1L3, SLC1A5, SLC25A24, SLC27A4, SLC35E1, SLC39A6,
SLC7A1, SLC7A2, SLC9A7, SLMAP, SMARCA4, SMC4, SMIM44, SMURF1, SMYD3, SNRPD2, SNX8, SON, SOX4, SPPL2A, SRP54, SRRM2, SRSF11, SRSF4, SSR2, ST3GAL1, STRBP, SYNJ2, SYT12, TANC2, TAOK3,
TASOR2, TCERG1, TEAD1, TEX2, TFDP2, TIAL1, TMOD3, TMTC3, TNKS2, TNPO2, TNPO3, TNRC6A, TOP2A, TPI1, TPR, TPT1, TRAPPC9, TRIM28, TRIP12, TRIR, TRPS1, TRRAP, TSEN2, TTF2, TTI1,
TUBA1B, TUBA1C, TUBB4B, TUG1, TXN2, UACA, UBB, UBE2D3, UBE2G1, UBE2J2, UBR3, UBR5, UBTF, UBXN4, UBXN7, UIMC1, USP14, USP32, USP42, VCP, VOPP1, VPS54, VPS72, WAPL, WDR62,
WSB1, WWOX, XPO1, XRN1, YWHAB, YY1, ZC3H14, ZC3H18, ZC3HAV1, ZFAND3, ZFAND6, ZFHX3, ZFP36L1, ZFR, ZKSCAN1, ZMYM2, ZMYND11, ZNF217, ZNF236, ZNF638, ZNRF3, ZRANB2, ZRANB3, ZSWIM5
